# Ondansetron-84 mg/kg in Water-Rat-Intestine-3d

Organism: Rattus norvegicus
Source: Enrichr library DrugMatrix
Set type: genes differentially expressed in rat or human cells and tissues after a compound
Resource: https://ntp.niehs.nih.gov/drugmatrix/

Up-regulated or higher (283):
Arf4, Pgap6, Rnf128, Ctbp1, Irf9, Srrm2, Akr1b15, Src, Smpd3, Rnh1, Rad23b, Maf, Eif5b-ps1, Lgals3, Cdh17, Fth1, Rfk, Dyrk2, Nedd4l, Uqcrc2, Litaf, Prr15, Slc44a4, Klf4, Prap1,
Zfp598, S100g, Bckdk, Ptpn23, Pmp22, Pgk1, Arfgap3, Jup, Cmpk1, Serp1, Abhd17c, Anpep, Slc16a3, Fads3, Hbs1l, UGT1A6, Ugcg, Slc39a4, Ppp3r1, Ccl20, Tprg1l, C13h1orf116, Pnp, Dlat, Zfyve1,
Ube2b, Optn, Furin, Muc17, Enpp3, Chst10, Arl6ip5, Txn1, Ghdc, Mmp2, Pgam1, Eps8, Cyp3a18, Nploc4, Tpm4, Id1, Glcci1, Minpp1, Mapk6, Plac8, Abhd2, Bpnt1, Cdkn1a, Tomm22, Rhoa,
Mpp1, Oas1k, Akr1c14, Inpp5b, Pnpla2, Hmgcr, Xdh, Pitpna, Epcam, Dgat1, Cdc50a, Sc5d, Ifngr1, Dync1i2, Idi1, LOC679725, Tmed7, LOC120102456, Pon2, Slc2a2, Ppp4r1, Kdelr1, Nptxr, Tm4sf4, Mgst1,
Cdc42, Arhgap27, Rdh16, Ada, Ltn1, Arl5a, Aph1a, H1f0, P4hb, Ube2z, Pabir1, Ankrd9, Scn4a, Ppp2ca, Azi2, Dnpep, Slc31a1, Fmo5, Gars1, Psmb7, Rab11a, Snx3, Slc2a5, Glod5, Clu,
Etnk1, Prr13, Pecr, Muc2, Hrg, Cyp3a9, Slc46a1, Eif4e2, Ripk3, Prc1, Adh1c, Ctla2a, Cideb, Rps19, Slc7a7, Hbp1, Dstn, Tmed10, Ndufb11, Msmo1, Nlgn2, Sdcbp, Jun, Ndrg1, Srsf11,
Pdk4, Myo5b, Atp5mc3, Fat1, Slc3a2, Sctr, Cmc1, Sesn1, Trpv6, Acox1, Ahcy, Acsl3, Gnai3, Fos, Unc5a, Papss2, Nek6, Tmed2, Pttg1ip, LOC120101643, Slc3a1, Rheb, Canx, Banf1, Hmga2,
Atosb, Pip5k1b, Immt, Rnasel, Btg2, Gpx2, Slc30a4, Bri3, Slc19a1, Sar1b, Slc37a4, Vps51, Tacr1, RGD1565157, Slc13a2, Ap2m1, G6pc1, Map2k1, Rab24, Ppp2r1b, Vmp1, Chkb, Cycs, Gipc2, Nudt21,
Mfge8, Srsf5, Cyp51, Tfg, Selenop, Tmem9b, Herpud1, Eps8l2, Tnip1, Cldn7, Frk, Ccnl1, Phospho1, Cdhr5, Sft2d1, Acy1, Hsd17b2, Espn, Nherf1, Plin3, Txnip, Per1, Fabp2, Sult2b1, Cipc,
Pdia3, Inhbe, Ppm1a, Bcar3, Swi5, Pck1, Slc5a1, Gadd45a, Golga7, Cldn3, Cpt1a, Ppp1cb, Hacd2, Ddx27, Tmem97, Nsdhl, Zg16, Slc6a8, Itprid2, Jade1, Ndufs7, Fabp1, St14, Cpeb4, Wsb2,
Atp1b1, Rhoc, Tmem14c, Popdc2, Fkbp5, Dgat2, Baat, Hmox1, Ldhal1, Myo9b, Me1, Emc10, Acadm, Ucp2, Pyroxd2, Adora3, Irak2, Egln3, Plekhb2, Zfp36, Ywhah, Ak3, Vdac2, Cyb5a, Lcn2,
Eif5, Hmgcs1, Rnpep, Asic3, Uso1, Tes, Areg, Pdlim1

Down-regulated or lower (317):
Aadac, Abcb10, Abhd6, Acadl, Acp5, Acta2, Aif1, Akr1a1, Akr7a3, Aldh18a1, Aldh3a2, Amfr, Amigo3, Anapc11, Ankrd10, Anxa1, Apeh, Araf, Arf5, Atp13a1, Atp2b1, Atp5f1a, Atp5f1c, Atp5f1d, Atp5mc1,
Atp5mf, Atp5pb, Atp5po, Baz1b, Btf3, C18h18orf32, C1qb, C1qc, Calm2, Calm3, Camk2n1, Ccl11, Ccl6, Ccs, Cd63, Cd74, Cdc42bpb, Cdh1, Cdv3l1, Cggbp1, Chchd3, Chordc1, Churc1, Ciao2a, Cisd3,
Clta, Cnn1, Cnn3, Cnot8, Col6a1, Col6a3, Cops4, Cops9, Coq7, Cotl1, Cox19, Cox7b, Coxfa4l3, Cs, Csrp1, Cxcl12, Cyp1a1, Ddc, Ddx1, Ddx6, Dhrs11, Dhrs7, Dnaja2, Dnajc9, Dnase1l3,
Dohh, Dpp4, Dusp2, Dusp7, Dynll1, Si, Eef1b2, Eef2, Egln1, Eif2s1, Eif2s2, Eif4a1, Enpep, Ephx2, Etfb, Ets2, Ewsr1, Fam120a, Fam98b, Fbl, Fbxo9, Fbxw5, Fcgrt, Fgf9, Fgfr2,
Fh, Fhl1, Flna, Gamt, Gda, Gemin6, Ggh, Gk, Gnb1, Gsta2, Guk1, Hdac1, Hdgfl2, Hexa, Hmgb1, Hmgn1, Hnrnpk, Hopx, Hpgd, Hspa5, Hspa8, Hspe1, Hypk, Ibsp, Igfbp5,
Itpa, Jchain, Jtb, Kank1, Kcna2, Kdelr2, Khk, Klf5, Kmt2b, Kmt5a, Kmt5c, Krcc1, Lamp2, Lamtor2, LOC100910973, LOC366772, LOC685548, LOC690109, Lrpprc, Lsm14a, Ltap1, Ltbp4, Luc7l2, Lyz2, Lzts2,
Macrod1, Maob, Mfn2, Mgmt, Mob4, Mrfap1, Mrpl21, Mrpl28, Mrpl32, Mrpl41, Mrpl53, Mrpl9, Mrps23, Mrps33, Mrps35, Mrps5, Mxd4, Myh11, Myh9, Naaa, Napa, Ndufa3, Ndufa5, Ndufb10, Ndufs2,
Ndufs6, Ndufv2, Nfe2l2, Cbfb, Nid2, Nipsnap1, Nme2, Nnt, Nsun2, Otc, Oxsr1, Pacc1, Pcbp1, Pdcd2, Pde6d, Pef1, Pias1, Pklr, Plaat3, Plcg1, Plpp2, Postn, Ppa1, Prdx1, Prdx2,
Prpsap2, Prxl2b, Psma2, Psma4, Psma5, Psma6, Psmb10, Psmb3, Psmb4, Psme1, Psme2, Ptpn18, Pts, Puf60, Pycard, Rab5if, Ran, Rbbp7, Rbis, Rbm10, Rbm8a, Rbp1, Rere, Rexo4, RGD1561181,
RGD1563521, Rnf7, Rpl10, Rpl10a, Rpl12, Rpl13a, Rpl23, Rpl29, Rpl32, Rpl35a, Rpl39, Rpl6, Rps10, Rps11, Rps15, Rps17, Rps20, Rps3a, Rps5, Rps6, Rps8, Rpsa, Rraga, Rrbp1, Rreb1,
Rrp7a, RT1-Da, RT1-DMa, RT1-DMb, S100a13, S100a16, Scarb1, Scn7a, Sdf4, Sdhb, Sec11a, Sec23b, Selenof, Selenoh, Selenow, Septin4, Serbp1, Serf2, Sert1, Shprh, Siral2, Slc12a2, Slc15a1, Slco2b1, Smad5,
Snrpb, Sod1, Son, Sparc, Stmn1, Stt3b, Sub1, Tagln, Tagln2, Tardbp, Tbca, Tff3, Tmem256, Tmpo, Tnc, Tnfsf12, Tns1, Tpm2, Tpt1, Trappc6a, Trir, Tsen34, Tspan3, Ttn, Tyrobp,
Ube2j2, Ubl3, Upp1, Uqcrh, Urod, Use1, Vdac3, Vim, Vps29, Wdfy1, Wdr1, Wdr11, Wdr83os, Ybx1, Ybx3, Zfand6, Zfp36l1
